Organism: Homo sapiens
Source: Harmonizome dataset CM4AI KOLF21J CRISPRi Gene Perturbation Atlas
Set type: gene perturbation
Association: gene-gene perturbation associations by differential expression of gene A following perturbation of gene B
Measurement: gene expression by RNA-seq

Increased expression (221):
PRODH2, GYPB, MYOM3, REN, UNC45B, CXCL2, TRPV5, NCKAP1L, GUCY2D, GLRA3, G6PC1, SSMEM1, SLC35G5, CCDC9B, SERPINE1, HORMAD1, CCNB3, RASSF10, EPOP, PTH2, PAX6, FOXJ1, NPIPA3, DUSP29, GPT,
DSPP, HIGD1C, DBH, NLRP13, STOML3, KRTAP8-1, UBE2L5, PRSS21, SLC22A7, ACTR2, TAFA3, NAA11, FLACC1, MPL, BMP3, CLEC14A, CPLX1, GYS2, PADI1, TMEM40, CYP3A4, TMPRSS4, TMEM235, ANXA13, FCGR2A,
C3orf80, KCNG2, TNFRSF18, ALX3, TACSTD2, C1QTNF8, KRTAP7-1, UGT1A10, CNTN6, HNF1B, LTF, PABPC1L2B, ARMC12, OVOL1, EXOC3L1, ITK, PTPRC, MAP3K7CL, COLEC10, RXFP2, RXFP1, ALOX15, SDR9C7, PRICKLE4, NXPH4,
FGL1, PDE6A, TMPRSS11D, RAB44, ZNF436, LIPC, RLBP1, CIMIP2C, RNF151, COL19A1, PIGZ, CFHR2, PCDHB6, CLRN2, CGB7, C2CD4D, AGXT2, MUC17, ISL2, IL1B, CHI3L2, DHH, KISS1, MAB21L1, ERCC3,
CXCR6, QNG1, CPSF4L, BPIFB1, PLET1, SULT2A1, FAM177B, KCNF1, NPBWR1, CIMAP1C, ILDR2, TYR, FOXF2, GBX2, ETV3L, CXorf58, DRC1, RIIAD1, CCDC170, LY6G6C, NKX6-1, PSG3, MKNK2, BSPH1, PPIE,
CHST11, GDPD3, SPHKAP, LRRC8C-DT, VAV1, LY6S-AS1, GSDMA, BTNL8, PCDHGB1, GP1BB, TIGIT, HGFAC, APOL4, LPAR5, NEK3, AURKC, DCAF12L1, TBC1D26, DNAJC22, CD177, DEFB109B, CHRFAM7A, HSF4, FCN3, PDCL2,
SCGB1A1, RGSL1, EXTL1, LAMP3, NHERF4, GPR101, PRAP1, DQX1, PARP15, OPRK1, AMER2, SCN3B, NUTM2D, MYF5, ABCA10, MEGF10, CRIPT, ASXL1, RIPOR1, GPR162, C1QTNF12, NSUN7, CLDN34, TRIM17, KLHL35,
AGGF1, INCA1, UQCC5, ELMO2, PPIL4, EHD4, COPS5, PDLIM3, SMU1, PLK1, UQCC6, ERBIN, USP45, BRAF, FER, MRPL23, CCDC62, DHX57, CCDC14, PKDCC, LIN7A, IER5, DOCK2, FXR2, TRPM7,
MICA, WDR77, CNP, TMEM234, RYK, BPNT2, P4HA3, ANKRD12, GATAD2B, MFSD1, EMC2, CTNNA2, RPP30, ERC2, PPP1R3F, SLC35G2, LCA5, LRRC8D, ZNF845, HEATR1, CFAP44

Decreased expression (116):
- HDAC5 (histone deacetylase 5)
- ZFAND2B (zinc finger AN1-type containing 2B)
- CP (ceruloplasmin)
- STAT5A (signal transducer and activator of transcription 5A)
- CHRNA9 (cholinergic receptor nicotinic alpha 9 subunit)
- ZNF367 (zinc finger protein 367)
- KANK3 (KN motif and ankyrin repeat domains 3)
- CACTIN (cactin, spliceosome C complex subunit)
- SPATA2L (spermatogenesis associated 2 like)
- GGT1 (gamma-glutamyltransferase 1)
- PIGA (phosphatidylinositol glycan anchor biosynthesis class A)
- LUZP1 (leucine zipper protein 1)
- NBPF19 (NBPF member 19)
- COX5A (cytochrome c oxidase subunit 5A)
- TWIST2 (twist family bHLH transcription factor 2)
- TRPC4AP (transient receptor potential cation channel subfamily C member 4 associated protein)
- TCIRG1 (T cell immune regulator 1, ATPase H+ transporting V0 subunit a3)
- NCAN (neurocan)
- MPZL3 (myelin protein zero like 3)
- GARRE1 (granule associated Rac and RHOG effector 1)
- PPIC (peptidylprolyl isomerase C)
- SEC14L4 (SEC14 like lipid binding 4)
- STK32A (serine/threonine kinase 32A)
- AXL (AXL receptor tyrosine kinase)
- LPAR2 (lysophosphatidic acid receptor 2)
- EIF4E1B (eukaryotic translation initiation factor 4E family member 1B)
- WAS (WASP actin nucleation promoting factor)
- MYL3 (myosin light chain 3)
- SMIM36 (small integral membrane protein 36)
- CD38 (CD38 molecule)
- SDS (serine dehydratase)
- WNK4 (WNK lysine deficient protein kinase 4)
- POPDC2 (popeye domain cAMP effector 2)
- PADI4 (peptidyl arginine deiminase 4)
- SHC4 (SHC adaptor protein 4)
- TPPP (tubulin polymerization promoting protein)
- KCNA3 (potassium voltage-gated channel subfamily A member 3)
- ACOT1 (acyl-CoA thioesterase 1)
- ACSS1 (acyl-CoA synthetase short chain family member 1)
- IL11RA (interleukin 11 receptor subunit alpha)
- LRRTM2 (leucine rich repeat transmembrane neuronal 2)
- FAM151A (family with sequence similarity 151 member A)
- TM4SF19 (transmembrane 4 L six family member 19)
- TNFSF13B (TNF superfamily member 13b)
- FABP12 (fatty acid binding protein 12)
- TMEM82 (transmembrane protein 82)
- CHAD (chondroadherin)
- BMX (BMX non-receptor tyrosine kinase)
- PEAK3 (PEAK family member 3)
- DNAJC12 (DnaJ heat shock protein family (Hsp40) member C12)
- GFI1B (growth factor independent 1B transcriptional repressor)
- C6orf163 (chromosome 6 open reading frame 163)
- H4C12 (H4 clustered histone 12)
- GBA3 (glucosylceramidase beta 3 (gene/pseudogene))
- MESP2 (mesoderm posterior bHLH transcription factor 2)
- LOC122539214 (Zinc finger protein LOC122539214)
- SMIM17 (small integral membrane protein 17)
- PDCD1LG2 (programmed cell death 1 ligand 2)
- EPHA10 (EPH receptor A10)
- ZC4H2 (zinc finger C4H2-type containing)
- WRAP73 (WD repeat containing, antisense to TP73)
- H4C5 (H4 clustered histone 5)
- NDUFB9 (NADH:ubiquinone oxidoreductase subunit B9)
- AP1B1 (adaptor related protein complex 1 subunit beta 1)
- PCDHGB7 (protocadherin gamma subfamily B, 7)
- DCAF4 (DDB1 and CUL4 associated factor 4)
- COPB2 (coat protein complex I subunit beta 2)
- TRIAP1 (TP53 regulated inhibitor of apoptosis 1)
- ACOT8 (acyl-CoA thioesterase 8)
- RAP1GAP (RAP1 GTPase activating protein)
- DUSP14 (dual specificity phosphatase 14)
- DRC9 (dynein regulatory complex subunit 9)
- DHX58 (DExH-box helicase 58)
- ITGA7 (integrin subunit alpha 7)
- UBXN6 (UBX domain protein 6)
- MOB1A (MOB kinase activator 1A)
- NREP (neuronal regeneration related protein)
- DEDD2 (death effector domain containing 2)
- PIGL (phosphatidylinositol glycan anchor biosynthesis class L)
- TSTD1 (thiosulfate sulfurtransferase like domain containing 1)
- GHRL (ghrelin and obestatin prepropeptide)
- SETD3 (SET domain containing 3, actin N3(tau)-histidine methyltransferase)
- GNAI2 (G protein subunit alpha i2)
- CYP3A7 (cytochrome P450 family 3 subfamily A member 7)
- HCN3 (hyperpolarization activated cyclic nucleotide gated potassium channel 3)
- PUS1 (pseudouridine synthase 1)
- PPM1K (protein phosphatase, Mg2+/Mn2+ dependent 1K)
- CARNMT1 (carnosine N-methyltransferase 1)
- ESRRB (estrogen related receptor beta)
- SOCS1 (suppressor of cytokine signaling 1)
- LASP1NB (LASP1 neighbor)
- GATAD2A (GATA zinc finger domain containing 2A)
- BEND4 (BEN domain containing 4)
- BEST1 (bestrophin 1)
- ELMOD1 (ELMO domain containing 1)
- GBF1 (golgi brefeldin A resistant guanine nucleotide exchange factor 1)
- SLC13A4 (solute carrier family 13 member 4)
- TOR2A (torsin family 2 member A)
- CCDC124 (coiled-coil domain containing 124)
- IGFBP2 (insulin like growth factor binding protein 2)
- MATN1 (matrilin 1)
- TOMM7 (translocase of outer mitochondrial membrane 7)
- TAOK2 (TAO kinase 2)
- DYRK2 (dual specificity tyrosine phosphorylation regulated kinase 2)
- MT1X (metallothionein 1X)
- RPL7A (ribosomal protein L7a)
- DPEP1 (dipeptidase 1)
- KSR2 (kinase suppressor of ras 2)
- HRC (histidine rich calcium binding protein)
- MRPL20 (mitochondrial ribosomal protein L20)
- INSL6 (insulin like 6)
- NAIF1 (nuclear apoptosis inducing factor 1)
- ACP1 (acid phosphatase 1)
- RBM7 (RNA binding motif protein 7)
- MAML2 (mastermind like transcriptional coactivator 2)
- KPNA1 (karyopherin subunit alpha 1)

Gene set: MEAK7
MTOR associated protein MEAK7 (NCBI Entrez Gene Database, 57707)
